EPHA6 knockdown 96h PC3
Homo sapiens, Enrichr library L1000 Kinase and GPCR Perturbations

Set type: genes differentially expressed after knockdown, knockout, mutation or overexpression of the named gene
Resource: https://clue.io/

Up-regulated or higher (300):
ABCD1 ADCY1 ADCY9 ADGRG3 ADRA2C AIPL1 AKAP6 ALX3 ANKRD34C ANKRD46 ANKRD6 ANXA9 AP2S1 AP3M2 APIP ARHGAP26 ARHGEF38 ARPP21 ARSD ARSF ASCC1 ATP2A1 ATP2B3 ATXN3 ATXN8OS
BCL2L2 BCL9 BIN3-IT1 BPHL BRD9 BRME1 C22orf46P CACNG2 CACNG5 CADM1 CAMK1G CAMTA1 CARD14 CASP10 CBLIF CBY1 CCKAR CCP110 CCR6 CCT8 CD14 CD2BP2 CD300A CELA3B CENPB
CEP164 CERS6 CHAT CHN1 CHRNA3 CHRNB4 CHRNG CIITA CLCN4 CLDN14 CNGA1 CNTNAP3B CSF1R CSF2RA CTIF CXXC4 CYP11A1 CYP2D6 CYP7B1 DAXX DHDDS DKK2 DLG2 DLGAP2 DMPK
DSTYK DUS2 ECE2 ECEL1 EDN1 EFNB1 EFR3B ELAC2 ELSPBP1 EPB41L5 EPHA5 ERCC5 ETAA1 FAAP24 FAM204A FANCF FARP2 FHIP2B FLJ11710 FRS3 FSTL4 GAD2 GADD45A GALT GCNT4
GGA2 GGTLC2 GLMN GLRA2 GOLGA6A GPC1 GPR107 GPR75 GRIN1 GRM5 GRN GSTCD GUCY1A1 GYS2 H2BC13 H4C8 HACL2 HAUS6 HBBP1 HCN4 HSD17B1 HSF4 HSPA12A HTR3A IBA57
IDH2 IFNW1 IFT70A IGFBP2 IL15RA IL21 IL23A IL36A ING4 INHA INHBB INSIG1 INTS15 IQSEC3 ITFG2 ITGB2 ITGB6 KCNA1 KCNB2 KCNJ5 KCNK2 KCNV2 KIR2DL1 KIR2DL4 KLHL24
KNOP1 KRT24 LARP7 LGALS8 LILRB5 LINC02249 LOC100130331 LOC729164 LOC92249 LPIN1 LRRN2 MAGEB4 MAP3K13 MARF1 MATN1 MC3R MED22 MIER2 MMP27 MMP28 MRPL19 MRPL20 MRPL4 MTM1 MTMR10
MYOM2 N4BP2L1 NBR2 NCOA3 NDRG2 NFATC3 NFYA NGF NIPAL3 NOD1 NOVA2 NPFF NPHP4 NPY4R NTRK3 NXPH3 OLFM1 OPCML OPRD1 OPRK1 OR3A3 OTUB1 P4HB PAFAH2 PAK5
PAPPA2 PATJ PAX5 PCBD1 PCDHGA8 PDC PDE6H PDK2 PIN4 PITX3 PKD1L1-AS1 PLP2 PMFBP1 PNKP POLH POLR2F PON1 POPDC2 PPWD1 PRMT8 PSG11 PTPN7 PXDC1 RAD52 RAP1GAP
RAPGEF3 RECQL5 RNF25 RNPEPL1 RNPS1 ROBO4 ROCK2 RP2 RPL7 RPS6 SEC63 SEMA7A SIK2 SLC13A4 SLC19A4P SLC24A2 SLC25A10 SLC25A16 SLC30A4 SNORA21 SNX2 SOCS1 SOCS7 SOX2 SOX4
SSBP2 SSTR2 ST20 ST6GALNAC2 STK10 STK25 STXBP5L SUGP1 SUSD4 SYNGR1 SYT12 TAF4B TAS2R14 TASP1 TBC1D30 TBX4 TFEB TGM4 TMEM156 TMEM161A TMEM186 TNFRSF14 TRAPPC11 TRAPPC6A TRMO
TRMT44 TRPC4 TRPV5 TTC23 TTLL5 TULP1 UBA2 UBA5 UNC45A USP2 USP3 VNN1 WWP2 ZC3H7B ZFAND6 ZNF140 ZNF174 ZNF480 ZNF518A ZNF528 ZNF696 ZNF701 ZNF711 ZNF76 ZNF768

Down-regulated or lower (300):
AEN, SUCLG2, CDKL2, TADA2A, PUS7, CTDSPL, C2CD5, PHTF2, RFPL3S, ZNF410, NDUFA2, EGFR, ZNF484, GSTO1, HSPA8, QSER1, SERF2, SIRT6, NF2, GYPE, SUMO3, ATP5MF, PSCA, PCNA, ZNF197,
NIN, HNRNPA0, PPP1R3A, KRT37, ALDOA, SKIC3, KDM4B, KLK15, CEP72, IMPG2, DCUN1D4, FIS1, UQCRC1, SUV39H1, ELP5, CFAP43, TUBA1B, INTS6, PRKACG, RAC2, DICER1, SLC35H1, TAF9B, AKR7A2, NPDC1,
COG4, CASQ1, EXOG, S100A6, MSL3, KRT10, NPEPL1, IPO5, SLC12A4, RRP1B, WDR25, HEMK1, RPL13A, SLC6A13, VAPA, PPP4R2, PDCD2, SMYD5, SNTB2, NEK2, LRFN4, DNAJC11, EPRS1, RITA1, TESMIN,
RPL37, MLEC, RNF208, HRC, GSTM2, CCT6A, XPO7, VSIG10, PTOV1, RBX1, BIRC5, TUBA1C, UPK3A, PRPS1, TYMS, ADGRF1, KCNC2, H3-3B, PHF7, GSK3A, CDKAL1, TMCO1, ANAPC1, NFE2L1, TIGD6,
DUSP3, RAE1, DAZL, PPFIA3, DPF2, CCDC33, RPL18, TNK2, RUNX1, COPB2, BBS7, KRT84, NRF1, RWDD2A, KPNB1, PHKA1, GNGT1, PCDHB1, RDH8, SAE1, MTMR4, ASNSD1, RUVBL2, IDI2-AS1, RHOT1,
NSD2, NEK9, DNAI7, MCM9, COG5, GYPA, DGCR11, ARF1, RPL9, LORICRIN, CENPI, RAB2A, RPL30, ANKMY1, FOXL1, CTDNEP1, RBBP6, KDSR, MRPL39, TSPAN4, RAP2B, HCRTR1, CDY1, PMEL, RXRB,
CDK4, TMEM9B, ARHGAP11A, TPT1, IFNA2, SMURF1, NDUFB1, TRAIP, HJURP, NOS3, TACO1, ZC2HC1C, SEC22A, RPL21, RPS3A, TNFSF9, DGKE, LYN, GINS2, RIT1, SREK1, SPTBN2, DCAKD, GDNF, EFCAB6,
IFNA6, NAT8B, SRM, KIF2C, COX7B, GEMIN7, ZMYND8, LOC100506571, RPL7A, SEC13, ELP6, CEACAM4, ETFB, TMEM164, SLC75A1, XPO1, LCN1, ZNF451, USP32, RPS24, MRPS18C, ZNF24, MRPS16, GART, FBP2,
CEP97, CABIN1, TBX10, GFRA3, ZCCHC4, STAMBPL1, NXPE3, COPS6, BMPR1B, TRBV10-2, NIPSNAP1, FAM110D, PLK4, RIPK1, PIWIL1, BCCIP, CALU, NUP85, TWF1, FOXD2, AK1, SEC14L4, SLC26A6, TRIP13, PSMB2,
CDC25A, MRPS7, LSM1, ZNF443, YIF1B, SNX24, ATAD5, HNRNPU, NCAPG2, POLA1, GPR135, KLK10, ZMYM2, GTF2A2, IPO4, FASTKD2, MST1L, G3BP2, RPL3L, ACTN2, PAIP1, ODF1, NXT1, SAV1, ARIH2,
TASOR, ERI3, RXYLT1, CRYGC, CR1, RBM4, PRSS23, PF4V1, PSMB1, LRCH1, FIRRM, IRS4, ZNHIT3, AMELX, PPA2, CNBP, ZSCAN5A, RPS3, DTX2P1-UPK3BP1-PMS2P11, PAM16, PARP1, CD302, SYNRG, PBX2, PARP2,
RALB, ARFGEF1, ACTL7A, RPS19, UBR7, ATP13A2, CCDC86, FKRP, ELK1, SEPTIN2, DDX17, HEATR1, RBBP4, AKAP10, CDC20, LMF2, ISCA1, OXA1L, LGMN, TNNC1, COMMD4, CFAP45, RPLP0, ZNF207, RASSF8
